LJP006 A375 24H-selumetinib-0.37
Homo sapiens, Enrichr library LINCS L1000 Chem Pert

Set type: genes differentially expressed after treatment with a drug or compound
Resource: https://clue.io/

Up-regulated or higher (228):
NOL3 IGF1 TRIM22 C14orf132 BEX4 FOSB CIRBP CCNG1 GM2A METRN MXI1 OSBPL9 MUC1 AOPEP PIK3C2B C1R TMEM135 RETREG1 C1orf54 RPS27L CBLB LMBRD1 SOX2 DES KLHL24
ATP1B1 CFB CDKN1C TNFSF10 TSC22D3 BST2 SULF1 EPHA3 PYGL FXYD3 ST6GAL1 FCGBP TMEM59 LTBP3 OBSL1 PLPP1 SLC2A10 GOLGA8H CAPN1 ALDOC CKB DDR1 CES2 MAF H2AC6
PNRC1 CRYAB PDCD4 NHERF1 STON1 AHNAK2 SERPINB9 TNNC1 CDKN1B GSTA4 FDXR MVP NR4A2 SULT1A2 TPP1 PIR MTSS1 TMEM45A GPM6B IGFBP5 MKNK2 DDB2 ACKR3 LAMB2 MB
C1RL RBP1 JUN MYL9 PLEKHB1 PDGFD BTG2 RTN2 TRIM2 SERPINF1 UCP2 TPD52L1 GJA1 TM7SF2 ACTG2 OLFM4 CFD COL14A1 CNN1 ADD3 MEIS1 SCNN1A SMARCD3 NFKBIA NRCAM
TTC39A CRABP2 ATP1A2 ARL6IP5 TMT1A TP53TG1 LAMP2 FKBP1B PTGS1 RABAC1 ARMCX2 HLA-E ANXA4 SLC6A8 IFI6 BEX1 TXNIP HMG20B SOX4 PIK3IP1 OSR2 FOXO4 MAGED2 ST6GALNAC2 ORAI3
LXN ADIRF NFIL3 CITED2 SIDT2 FLRT2 PRAF2 AMZ2 TAGLN NEAT1 ERBB2 MGP RARRES2 KIZ AHNAK EFEMP1 YPEL5 ASPN MINDY1 RASSF2 HSPG2 CCND2 SULT1A1 MATN2 SPON2
ANXA9 SCRG1 GSTT1 SH3BGRL HOXA5 NEU1 SELENBP1 CRIP1 POLD4 WIPI1 EFHC1 SPATA20 FILIP1L DHRS1 ATF3 PGAP3 IDUA SLC2A3 CCN3 BTG1 EFNA1 SH3YL1 ABAT NME3 SLC35E2B
COL21A1 IDH1 PDGFC NCK2 CDKN1A PLAAT4 CLCA2 HMGN3 ISG15 ARMCX3 H2BC5 SLC67A1 FRZB CELF2 CTSF BDH2 IRF9 PFN2 PBXIP1 EFEMP2 SLC24A3 ID2 KAZN SPAG4 HCFC1R1
GAS1 PROM1 TSPAN31 IFITM1 SLC35E3 VAV3 ALDH1A1 SELENOP NCAM1 ALDH3A2 NUPR1 MEF2C PRSS23 PYCARD GSN TAX1BP3 ABLIM1 RARRES1 PBX1 FOLR1 GSTM3 MXRA5 SERF2 FEZ1 MYLK
PRUNE2 APOD DECR1

Down-regulated or lower (169):
SLC20A1, MGLL, SRSF7, MCM6, AGTR1, EREG, CHST2, DKK1, CDC45, MCM5, HMGB2, COL4A2, GTPBP4, EPHA2, IGFBP3, MYBL1, GTSE1, AMD1, NCAPG, HMGA1, NOP16, TSR1, PDLIM5, ODC1, MAK16,
DBF4, PLP2, PNP, ACSL1, CCNE2, FEN1, GPRC5A, TRIP13, KIF20A, SPRED2, DDX21, MAFF, SPC25, YRDC, MYBL2, ALDH1A3, CCND1, KIF14, POLE2, KIF15, LMNB1, COL4A1, TOP2A, ATAD2, NOLC1,
KIF18B, DUSP6, BIRC5, ZWINT, MCM4, MRTO4, CCT5, FCN1, MCM7, SLCO4A1, GINS1, PFAS, TPX2, DTL, DUSP4, PMAIP1, CDC6, KIF11, CENPA, SPRY2, PPAT, GALNT14, PPRC1, SPRY4, DUSP5,
CDK1, UPP1, DCBLD2, CCNA2, UBE2C, DDAH1, CCNF, KRT18, DOCK4, HJURP, PLAUR, FABP5, NRGN, TSPAN5, USP1, MMP1, LIF, PLA2G7, SHCBP1, RFC2, EXO1, INHBA, HMGA2, ETV1, ETV5,
PAICS, PRIM1, TMEM158, IER3, RFC3, MICAL2, CEP55, RRS1, MELK, MAD2L1, CEMIP2, MSH2, PBK, YKT6, POLR1G, HSPH1, PFKP, BRCA1, HSPA8, FOSL1, RAD51AP1, ASF1B, CDCA4, ANP32E, TMPO,
MCM2, POLA1, DUSP2, NETO2, LMNB2, NEIL3, CDC25A, ELK3, TLR4, MCM10, ETV4, IFRD2, MTHFD2, SUV39H1, RRM2, NME1, TTK, TYMS, CENPU, RAD51, GINS2, SPTAN1, DSCC1, TM4SF1, NT5E,
FASN, MKI67, PHLDA2, TIPIN, ANO1, APOBEC3B, BCL2, ITGB5, BOP1, STX1A, HSP90AA1, AURKB, CENPN, PHLDA1, ENC1, MCM3, GAL, RANBP1, AURKA
